RNF24
Homo sapiens, CM4AI KOLF21J CRISPRi Gene Perturbation Atlas, Harmonizome

Up-regulated genes (239):
CXCL16, CDC23, RNF17, GPR143, DDX4, TNFRSF13B, MSC, ASPA, PPP1R3G, IL22RA1, SRPX2, KISS1, CELA1, ECEL1, HAPSTR2, ABHD2, SLCO2B1, CRYGA, GASK1B, FAM153A, ATXN7, CCN5, ANXA1, SYT10, PNMA6F,
GPR87, NCMAP, THEM5, EXOC3L1, UTS2B, PTPN7, SLC4A3, CCDC187, RAB14, MAL, GINS2, SIM1, BCL2L15, RAB11A, GCA, CCDC42, ABRACL, TM4SF1, CASQ2, STING1, IZUMO1, GPR52, ADRA1B, TEDC1, ZPLD1,
UPB1, LOC102724877, OR14A16, HTR6, TMEM86B, SLFN12L, OTP, ANXA2R, BTN1A1, CBX8, TPPP2, OR6B1, CLEC4M, PRB4, DNAJC5G, SFTPB, ABCG5, PLEK2, NAGLU, MKRN3, CDK10, OTUD6A, DTX2, DKK2, GJB5,
GLT6D1, VCX3A, CIST1, FAM180A, SPDEF, DMRT2, DOCK5, PDZD2, ASGR2, NUDT18, NLRP3, UBR3, RPEL1, GRM7, CERS4, VCX, LOC112694756, IAH1, TUBA3D, DHH, EDNRA, MAGIX, PITX2, RABAC1, FOLR1,
FAIM2, C2CD5, RAB22A, SOX2, HTRA1, C2orf66, SCGB3A1, BAHCC1, LHX9, HHATL, KCNV1, AMDHD1, S100A6, FBXO47, FRMD7, OLIG3, TRIML1, GRIN3B, SLC6A3, DNAJC27, LHX5, TSC22D1, VGLL2, PRDM1, GAL,
UBA7, ALOX15B, MT1M, RCAN2, PPHLN1, RIPPLY2, MRFAP1, CCNP, TEX13C, CRYBB1, CDH19, GH2, PCDHGB2, ARHGDIG, DCAF12L1, PGBD5, SLC6A18, CCDC13, KLHL35, CD177, C1QTNF2, DMBX1, SCML4, MS4A4A, TCF7L2,
PIGO, C6, DUSP8, AVP, CLEC6A, SLC26A4, SIK3, RAPSN, ARHGAP20, GPR22, MTTP, SPEM2, CD70, CD248, PLGLB2, SHISA8, EPCIP, ENTREP1, LRRC63, CLC, TRPM8, SPMIP10, JAML, LMOD3, TEX53,
QRFP, FAM177B, TSPYL4, IMP4, MARCKS, LCN1, SFN, AMH, AQP7, GUCY2F, SHC4, ROBO2, GJB3, FNDC9, FOXG1, MMP20, HTR1A, C7orf57, CNTN6, CARNS1, PRKX, ANGPTL7, CHRFAM7A, TNNI1, TWIST1,
ABHD1, IQCF3, HILPDA, IRX1, CD34, THAP7, TDRD6, TMEM225B, NIM1K, SERINC4, TEX29, KIF1A, DRC5, ADGRA3, NUTM2B, FCRL2, INSC, PRSS22, NAAA, BTN3A1, SLC52A1, LDHC, ANGPT4, FMO1, MYZAP,
BZW2, AQP4, CEP295, YY2, TNFSF10, TRAF3IP3, IQCF1, OR1C1, NIPAL4, ATP4B, ATP8B1, ADAM18, RNF227, CSK
